Experiment: MYC OE MOUSE GSE38304 CREEDSID GENE 1846 UP
Species: Mus musculus (genes given as human orthologs)
Database: ChEA3 benchmark signatures
Content: genes that go up after a single transcription factor is knocked out, knocked down or overexpressed (GEO study)

Genes (295):
ABCE1, AGGF1, AHCY, AIMP2, AK2, ALDOA, AMD1, APEX1, APOO, APRT, ASNS, ATIC, ATP5F1B, ATP5MC1, ATP5MK, B4GALT1, BCAP29, BCAT1, BEND3, C1QBP, CACYBP, CALR, CCND2, CCT2, CCT3,
CCT5, CCT6A, CCT7, CCT8, CDK8, CHCHD10, CHCHD2, CHCHD4, CINP, CNBP, CPSF4, CSE1L, CTPS1, CYCS, DAD1, DANCR, DCAF13, DCTPP1, DDT, DDX21, DDX39A, DHCR7, DKC1, DNAJC15, EEF1D,
EEF1G, EFHD2, EIF1, EIF3B, EIF3D, EIF3G, EIF3I, EIF4A1, EIF5A, EMG1, ERH, EXOSC7, FABP5, FASTKD2, FBL, FKBP3, FSCN1, FUBP3, G3BP1, GAPDH, GAR1, GARS1, GAS5, GCSH, GEMIN6,
GNAZ, GNL3, GRPEL1, GRWD1, GSTP1, GSTT2, HACD3, HADH, HARS1, HAT1, HAX1, HDGF, HEATR3, HINT1, HK2, HNRNPAB, HSP90AA1, HSP90AB1, HSP90B1, HSPA5, HSPA8, HSPA9, HSPD1, HSPE1, HSPH1,
ICAM1, IDI1, IFI30, IFRD1, IGHG1, IMPDH2, IRF4, KARS1, KDM2B, LARP1, LARP4, LDHA, LLPH, LY75, LYAR, LYRM4, MAGOH, MAK16, MANF, MARS1, MDH2, MED11, MIF, MMACHC, MOGS,
MORF4L2, MREG, MRPL11, MRPL12, MRPL13, MRPL16, MRPL20, MRPL22, MRPL44, MRPS18B, MRPS28, MRTO4, MTHFD1, MTHFD2, MTM1, MTRR, MYBBP1A, NAA50, NAF1, NAP1L4, NARS1, NDUFA5, NDUFAF4, NDUFB6, NDUFS3,
NFKBIA, NFKBIE, NHP2, NIP7, NME1, NME2, NOA1, NOC4L, NOLC1, NOP10, NOP56, NOP58, NPM1, NUCLEOLIN, NUDC, NUDT3, NUP85, ODC1, P4HB, PA2G4, PACSIN2, PAICS, PAM16, PARK7, PARL,
PBDC1, PCBP1, PDCD5, PEBP1, PFAS, PGAM1, PHB1, PHB2, PHGDH, PHPT1, PIM3, PKM, PLAC8, POLR1C, POLR2L, PPA1, PPAT, PPID, PPIF, PPM1G, PPP1R14B, PRDX2, PRELID3B, PRMT1, PRMT5,
PRPF19, PRPS1, PSAT1, PSMA5, PSMA7, PSMB3, PSMB4, PSMB5, PSMB6, PSMD12, PSMD6, PSME1, PSME2, PSMG1, PTGES3, PUS7L, QDPR, RABGGTB, RANBP1, RARS1, RCC1, RCL1, REXO2, RMDN3, ROMO1,
RPA2, RPL13, RPL14, RPL19, RPL35, RPL36, RPL41, RPL8, RPS2, RPS27L, RPS8, RRN3, RRS1, RSL1D1, RSL24D1, RUVBL1, SAA3P, SDHD, SEPHS2, SET, SKP1, SLC16A1, SLC25A5, SLC7A5, SLIRP,
SLPI, SMIM1, SNHG1, SNHG12, SNHG3, SNHG4, SNHG6, SNHG8, SNORD47, SNRPA1, SNRPB, SNRPD1, SNRPD2, SNRPD3, SNRPF, SNU13, SRM, STRAP, SYNCRIP, SYNGR2, TCP1, TDG, TFDP1, TIMM10, TIMM13,
TIMM17A, TIMM23, TOMM20, TOMM5, TPI1, TRIM28, TSLIG3A, TSR1, TUBA4A, TYMS, U2AF1, UCHL3, UNG, UQCC5, UTP4, VDAC2, WDR3, WDR43, YBX3, ZNHIT6
